Organism: Homo sapiens
Source: Enrichr library LINCS L1000 Chem Pert Consensus Sigs
Set type: genes differentially expressed after treatment with a drug or compound
Resource: https://maayanlab.cloud/sigcom-lincs/#/Download

Up-regulated or higher (243):
ACP6, ACTL6A, ADCY2, AMMECR1, APMAP, AQP3, ATF5, AUTS2, AZGP1, B4GALT5, BCHE, BCL3, BCL7B, BEX3, BIRC5, BPHL, BPIFA1, C2CD5, C4BPA, CACNA1D, CALML5, CCK, CCL20, CCNF, CD2,
CD3D, CD59, CD8B, CDC25B, CDH11, CDK14, CDK4, CDKN1B, CFB, CGA, CHI3L1, CHI3L2, CHN1, CIAO3, CKS2, CLEC2B, CLNS1A, CNN3, COG2, CP, CST6, CTSK, CTSL, CTSO, CX3CR1,
CXCL13, CXCL14, CYP1B1, CYP2A6, CYP4B1, DHCR24, DLK1, DNAJA3, DPYD, DSP, ECT2, EGR3, ELAVL3, EML3, ENAH, ENC1, ERBB4, ESR1, FAM53B, FASN, FGB, FGG, FLG, FOXG1, FTH1,
GAL, GALNT10, GALNT6, GASK1B, GATA3, GNLY, GPM6B, GPNMB, GRAMD1C, GRB7, GRIA2, GSPT2, GUSB, GZMA, GZMB, GZMH, GZMK, HAL, HDGF, HLA-DMB, HLA-DQA1, HMGCS1, HOMER2, HOPX, HP,
HSPA2, HSPA6, ID4, IER2, IGFBP3, IGFBP4, IKBKE, IL20RA, IL7R, JTB, KIF14, KIF16B, KLF13, KLHL2, KLHL21, KRT1, KRT10, KRT14, KRT17, KRT5, KRT81, LBH, LCK, LDOC1, LEPROT,
LIMCH1, LRIG1, LRRC17, LRRN3, LTB, MAFB, MAN1C1, MAP2K7, METTL17, MFAP2, MIA, MICAL2, MINK1, MLPH, MMP13, MREG, MUC5AC, NCALD, NCKAP1, NDE1, NEBL, NFATC3, NNMT, NRGN, NTRK2,
NTS, NUDCD3, OVGP1, PAEP, PAPSS2, PDGFRA, PDZK1IP1, PGAP3, PGGHG, PIK3IP1, PIP, PLA2G7, PLAAT4, PLEKHJ1, PLTP, PLXNA1, PON2, PPOX, PPP1R2, PTGDS, PTMS, PTN, PXDC1, QDPR, RCBTB2,
RGS4, RIN2, RND3, RNF167, RTL8C, RXRA, S100A2, S100A6, S100A9, SCGB1A1, SCGB1D2, SCGB2A1, SCGB2A2, SCPEP1, SDCBP, SEMA3C, SERHL2, SERPINB3, SERPINI1, SIK1, SLC34A2, SLPI, SMAD1, SNRPB, SPAG16,
SRD5A1, STEAP3, STX1A, SUV39H1, SYBU, TAPBP, TCEAL9, THAP12, TIMM22, TLR4, TMC5, TMEM165, TMEM231, TMEM45A, TNC, TNFAIP2, TNFSF10, TNIK, TOP2A, TPSAB1, TPSB2, TRIB2, TRPS1, TUBB4B, TUFT1,
TXNDC9, TXNIP, UBE2C, UBE2D1, UCP2, UFC1, VNN1, VOPP1, VPS72, VTCN1, VWA5A, WASL, WFDC2, ZAP70, ZFP36L1, ZNF395, ZNF562, ZNF580

Down-regulated or lower (247):
PIGP, FCGR2A, WASF1, ITM2C, EEF1A2, INSR, CASP2, CEP170, AXL, ADGRF5, STN1, WNK1, TBC1D1, PTGER4, SFRP1, TIMP3, FOXF1, AGTPBP1, ACKR3, TACC1, RGS10, DNAJB6, EPS8, CAB39, IVNS1ABP,
TPM2, MAN1A1, PROM1, MGP, HMOX1, TRIP12, MRPS16, STOM, CDKN1A, PLPP1, FLNB, HBB, BLNK, CTSZ, NPR3, VPS28, CDV3, ACE2, ACTB, PLN, PALLD, ACAT1, CFD, SPOCK1, TIGAR,
PTP4A1, SLC17A3, GRK5, TGFA, AOX1, TENT5A, PRMT1, MALL, CTNNB1, FBXL5, EIF2S3, SCD5, F13A1, CHSY1, CCNG1, ITGA6, POLD4, MBD2, ARPC3, PIEZO2, HEBP2, HNRNPM, COL15A1, AKAP12, ST18,
RAMP1, CRISPLD2, REG1B, CEACAM6, TYMS, CAV2, TNFAIP8, SRC, NDUFB4, RGS5, CLCA4, ADAMTS5, MAB21L1, PLIN3, ISG15, TM9SF3, SERPINB1, VWF, CXCL3, SLC7A11, EPN2, EIF5A, KRT18, TP53I3, PAN2,
STC1, LYZ, SERINC1, ZDHHC11, SKAP2, ENPEP, RAB4A, GPR183, SNX10, GCG, HTR2B, PLAU, BHMT2, CLEC3B, ATP1A2, ANPEP, PLAC8, IGFBP5, HIRA, MN1, S100P, SORBS1, EIF1AY, CD200, PLK2,
ATP5PD, BST2, PDIA3, RRS1, MTUS1, IDH3A, MCOLN1, DLAT, FHL1, TFF1, ZMAT3, PSMB1, PRPH, AP2B1, CD93, SLC16A1, FAM216A, CD99, PLVAP, SSBP1, DLC1, SEC23A, IGFBP6, MAB21L2, B4GALT6,
MRPL18, CLIC4, RASSF2, ITGB4, TKT, SERPINB9, PHLDA1, BEX1, BMP4, NPY1R, CITED2, ACTA2, SYPL1, ASAP2, FABP5, NT5E, OPHN1, PDZK1, CA2, JPT1, CALCOCO2, CITED1, KRT13, TSPAN7, REG1A,
ADIRF, MAOA, FNBP1, ADAMTS1, F2RL1, RAD23B, TAOK3, SLC47A1, IFI27, MTDH, CRK, ICAM1, SPTBN1, REG3A, DLST, MFAP5, SVIL, GOT1, LGALS4, TXNRD1, MAPK1IP1L, LMOD1, SERPINB2, RCAN1, PLA2G2A,
COL4A2, TMPRSS2, MNDA, BAG2, PIR, ACTG2, CDH5, RAB1A, MGAM, CEACAM1, NID2, OLFM4, AREG, ME2, ABCC3, MS4A3, CEACAM5, CNN1, PELO, DLD, VCL, PTEN, CDCP1, ZBTB35, FLT1,
MDFIC, TMEM158, C1QBP, TM4SF1, MX1, APOLD1, HHEX, TFPI, ABCG2, ACTR2, SLC4A4, LAMB3, TRIM16, BAX, SALL1, RASA4, EIF1B, DRAM1, PCP4, SLCO2A1, AOC1, RMND1

Set: SA-441145
